# VPS16

Organism: Homo sapiens
Source: Harmonizome dataset CM4AI KOLF21J CRISPRi Gene Perturbation Atlas
Set type: gene perturbation
Association: gene-gene perturbation associations by differential expression of gene A following perturbation of gene B
Measurement: gene expression by RNA-seq

vacuolar protein sorting 16 homolog (S. cerevisiae). Vesicle mediated protein sorting plays an important role in segregation of intracellular molecules into distinct organelles. Genetic studies in yeast have identified more than 40 vacuolar protein sorting (VPS) genes involved in vesicle transport to vacuoles. This gene encodes the human homolog of yeast class C Vps16 protein. The mammalian class C Vps proteins are predominantly associated with late endosomes/lysosomes, and like their yeast counterparts, may mediate vesicle trafficking steps in the endosome/lysosome pathway. Two transcript variants encoding different isoforms have been found for this gene. [provided by RefSeq, Jul 2009] (NCBI Entrez Gene Database, 64601)

Increased expression (292):
TMPRSS11A, SOX18, OR10A5, CACNA1F, NPSR1, NINJ2, NOL3, ASB18, APEX2, RSPO1, GPR20, TRPV2, ARSI, ADAMTSL2, PCDHB6, TMEM176B, NYAP1, RENBP, C1orf53, RP1L1, FAM180B, COLEC11, CTRL, ALOX15, SLC46A2,
LRRTM2, BSND, CD1D, EGFL6, B3GALT2, LCN12, FAM229A, ELL3, SPDEF, GRM2, CD36, IRX5, SSPN, OTX1, PSTPIP1, NLRP7, GALNT5, FLNC, AHSP, IFITM10, RUMY1, TSHR, SHE, SHD, PTK6,
ATOH1, SLC39A12, HLA-DPA1, SPTB, FAM110D, GSTM2, GAD1, ANKRD45, RAMP1, FGF4, INPP5E, TMPRSS11D, COXFA4L3, AJM1, PIERCE2, RTL9, MINAR2, LORICRIN, LOC112694756, MYORG, CCDC9B, PNMA8B, AVPR1A, PANK4, ZNF527,
CCER2, WASHC1, RTL5, CATSPERT, LY6S, THSD8, SMIM47, LOC107985101, MAP3K4-AS1, CFAP96, PNMA8C, TMEM238L, SNORC, CFAP90, TAFA1, CFAP157, CNNM1, MYH3, MGAM, ARHGEF38, TLR1, KCNAB1, ZNF575, FAM43B, EDAR,
IFIT2, PTPRQ, COX7A1, ZNF597, ACTRT3, FPR3, FER1L6, LECT2, UTS2, MGAT4D, UNC5CL, SPI1, KRT80, SLC2A7, PIRT, ASB4, XKR3, PXDC1, HAL, PABPC1L2A, ARMC12, ADPRH, TPBGL, NCR1, SYPL2,
RAB40A, MAN2A1, UBAP1L, ZNF546, CEBPA, CST6, ZDHHC11B, NRP1, C11orf91, PABPC4L, SOWAHD, RPGRIP1, PLSCR2, DAPL1, PSD, PRTN3, TMEM31, IP6K3, DNAJB13, MYO15A, GAB3, C22orf42, CLC, CXCR4, PDCD1LG2,
KISS1, NIPAL4, SLC11A1, COL17A1, MAMLD1, CDK20, IL11, VWA3B, ENTPD3, SPATA45, C2CD4C, PCBP4, SLC52A3, CCDC74B, PKHD1L1, AMN, GLRB, ITGB3, CTXN2, ZNF547, KLF9, EPHA10, HOOK1, KLK4, PCDHGA7,
MYH7B, AMDHD1, HHIPL2, CARNS1, C19orf84, FADS2, CARD6, LIMS2, AK8, HLA-G, TBC1D28, KANK4, PATE2, TMEM255A, ITGA4, SLC34A2, AGBL4, RPS6KL1, TMEM45B, CCDC74A, ART1, PHOX2A, LCP2, CCDC175, KMO,
SMPD3, AKR1B15, PCDH20, LOXHD1, NAT2, ECE2, MCIDAS, HPGDS, KLHDC1, PDCL2, ACOX2, LRRC32, FNDC8, SP140L, CXorf58, ANKRD62, CTF1, SUN3, CIDEA, SDR42E1, PKLR, RND3, WNT3, FNDC1, HSPA5,
ZIC1, LAMB2, SCARA5, ADH6, FZD8, NRXN1, WFS1, CRYBG2, RTL10, LYRM9, SLC41A3, COL8A2, TBX19, CYP46A1, TTI1, PET117, GPR107, CSGALNACT1, TESK1, RBM8A, CCDC91, CEP170, FDFT1, RUNX1T1, YIF1A,
PLSCR1, STOM, TOX4, TMEM64, FASTKD4, PCSK9, TMEM94, SNRPN, SRGAP1, DHCR24, SH3PXD2B, JAG2, ALX1, PDE6G, CFAP58, ZFR, TDRKH, GARIN5A, MYD88, TUBB2A, AP1M1, ZNF689, SNAPC5, FTL, MYO3A,
LYPLA1, PDCD5, CAMTA2, CALCRL, H3C12, NUDT11, TRAM1, ERLEC1, STX8, ECH1, CTC1, SEZ6L2, RBM17, GAK, VCP, SERPINB9, RNF175

Decreased expression (126):
- MRPL20 (mitochondrial ribosomal protein L20)
- ALDH4A1 (aldehyde dehydrogenase 4 family member A1)
- GPR18 (G protein-coupled receptor 18)
- MAMDC4 (MAM domain containing 4)
- NECAB2 (N-terminal EF-hand calcium binding protein 2)
- CDHR1 (cadherin related family member 1)
- SAMTOR (S-adenosylmethionine sensor upstream of mTORC1)
- F12 (coagulation factor XII)
- KLHL32 (kelch like family member 32)
- LOC102723564 (E3 ubiquitin-protein ligase HERC2-like)
- XDH (xanthine dehydrogenase)
- CEP19 (centrosomal protein 19)
- SYTL3 (synaptotagmin like 3)
- CTDSPL (CTD small phosphatase like)
- PPFIBP2 (PPFIB scaffold protein 2)
- PAQR4 (progestin and adipoQ receptor family member 4)
- MAP3K8 (mitogen-activated protein kinase kinase kinase 8)
- SMCO2 (single-pass membrane protein with coiled-coil domains 2)
- SULT2B1 (sulfotransferase family 2B member 1)
- SPON2 (spondin 2)
- ZNF624 (zinc finger protein 624)
- MAP3K6 (mitogen-activated protein kinase kinase kinase 6)
- HTR1A (5-hydroxytryptamine receptor 1A)
- FMO4 (flavin containing dimethylaniline monoxygenase 4)
- SPATA18 (spermatogenesis associated 18)
- PANX2 (pannexin 2)
- CTSL (cathepsin L)
- SHLD3 (shieldin complex subunit 3)
- KLK14 (kallikrein related peptidase 14)
- ACMSD (aminocarboxymuconate semialdehyde decarboxylase)
- COA8 (cytochrome c oxidase assembly factor 8)
- SLC4A5 (solute carrier family 4 member 5)
- USP35 (ubiquitin specific peptidase 35)
- FAHD1 (FAH domain containing oxaloacetate decarboxylase 1)
- ILDR1 (immunoglobulin like domain containing receptor 1)
- AP1G2 (adaptor related protein complex 1 subunit gamma 2)
- ZCCHC18 (zinc finger CCHC-type containing 18)
- IRF7 (interferon regulatory factor 7)
- FOS (Fos proto-oncogene, AP-1 transcription factor subunit)
- XG (Xg glycoprotein (Xg blood group))
- TRPT1 (tRNA phosphotransferase 1)
- COL5A1 (collagen type V alpha 1 chain)
- DECR2 (2,4-dienoyl-CoA reductase 2)
- NBPF15 (NBPF member 15)
- NAALAD2 (N-acetylated alpha-linked acidic dipeptidase 2)
- RARRES1 (retinoic acid receptor responder 1)
- DNAH7 (dynein axonemal heavy chain 7)
- TMEM237 (transmembrane protein 237)
- TEX261 (testis expressed 261)
- MTSS1 (MTSS I-BAR domain containing 1)
- MORC4 (MORC family CW-type zinc finger 4)
- PRKACA (protein kinase cAMP-activated catalytic subunit alpha)
- RBFOX1 (RNA binding fox-1 homolog 1)
- PEX19 (peroxisomal biogenesis factor 19)
- APOLTP (apolipoprotein lipid transfer particle homolog)
- TRMT10A (tRNA methyltransferase 10A)
- GPSM1 (G protein signaling modulator 1)
- PPOX (protoporphyrinogen oxidase)
- ZNF587B (zinc finger protein 587B)
- NLGN4X (neuroligin 4 X-linked)
- ATP11C (ATPase phospholipid transporting 11C (ATP11C blood group))
- RASL10B (RAS like family 10 member B)
- ACTR3B (actin related protein 3B)
- SLX9 (SLX9 ribosome biogenesis factor)
- QRICH1 (glutamine rich 1)
- EPB41L1 (erythrocyte membrane protein band 4.1 like 1)
- HPN (hepsin)
- SFI1 (SFI1 centrin binding protein)
- PRPF39 (pre-mRNA processing factor 39)
- ZNF888 (zinc finger protein 888)
- NPRL2 (NPR2 like, GATOR1 complex subunit)
- FARP2 (FERM, ARH/RhoGEF and pleckstrin domain protein 2)
- IQCB1 (IQ motif containing B1)
- ZSCAN29 (zinc finger and SCAN domain containing 29)
- PRELID2 (PRELI domain containing 2)
- PREX2 (phosphatidylinositol-3,4,5-trisphosphate dependent Rac exchange factor 2)
- PIN4 (peptidylprolyl cis/trans isomerase, NIMA-interacting 4)
- SIX5 (SIX homeobox 5)
- CFTR (CF transmembrane conductance regulator)
- MAD1L1 (mitotic arrest deficient 1 like 1)
- SLC33A1 (solute carrier family 33 member 1)
- CPSF3 (cleavage and polyadenylation specific factor 3)
- YAE1 (YAE1 maturation factor of ABCE1)
- DCUN1D5 (defective in cullin neddylation 1 domain containing 5)
- ANKRD36C (ankyrin repeat domain 36C)
- ENTPD7 (ectonucleoside triphosphate diphosphohydrolase 7)
- RIDA (reactive intermediate imine deaminase A)
- B4GALT3 (beta-1,4-galactosyltransferase 3)
- PDK3 (pyruvate dehydrogenase kinase 3)
- BASP1 (brain abundant membrane attached signal protein 1)
- RAB39B (RAB39B, member RAS oncogene family)
- H2BC5 (H2B clustered histone 5)
- CHTOP (chromatin target of PRMT1)
- DGKA (diacylglycerol kinase alpha)
- NR5A2 (nuclear receptor subfamily 5 group A member 2)
- CEP68 (centrosomal protein 68)
- AFDN (afadin, adherens junction formation factor)
- MAVS (mitochondrial antiviral signaling protein)
- IMMT (inner membrane mitochondrial protein)
- AOPEP (aminopeptidase O (putative))
- UPRT (uracil phosphoribosyltransferase homolog)
- SP1 (Sp1 transcription factor)
- EBP (EBP cholestenol delta-isomerase)
- PKD2L2 (polycystin 2 like 2, transient receptor potential cation channel)
- LY6G5B (lymphocyte antigen 6 family member G5B)
- PTCH2 (patched 2)
- IRX2 (iroquois homeobox 2)
- ZHX1 (zinc fingers and homeoboxes 1)
- MOCS1 (molybdenum cofactor synthesis 1)
- RUMY4 (RUMY family member 4)
- GPLD1 (glycosylphosphatidylinositol specific phospholipase D1)
- CXCL5 (C-X-C motif chemokine ligand 5)
- NRK (Nik related kinase)
- CACNA2D1 (calcium voltage-gated channel auxiliary subunit alpha2delta 1)
- URB1 (URB1 ribosome biogenesis factor)
- DNAJC30 (DnaJ heat shock protein family (Hsp40) member C30)
- SLC15A2 (solute carrier family 15 member 2)
- SIRT7 (sirtuin 7)
- SLIT2 (slit guidance ligand 2)
- ENSA (endosulfine alpha)
- PCYOX1 (prenylcysteine oxidase 1)
- UBE2M (ubiquitin conjugating enzyme E2 M)
- MICB (MHC class I polypeptide-related sequence B)
- H2AC21 (H2A clustered histone 21)
- NKD1 (NKD inhibitor of Wnt signaling pathway 1)
- PLAGL2 (PLAG1 like zinc finger 2)
